Gene list: CRCGN010_HEPG2_24H:K18
Species: Homo sapiens
Database: Harmonizome dataset Carcinogenome Chemical Perturbation Carcinogenicity Signatures
Description: lithocholic-acid 1.24 um perturbation at 24 h in HEPG2 (Carcinogenome)
Set type: small molecule perturbation
Association: gene-small molecule perturbation associations by differential expression of gene following small molecule perturbation
Measurement: gene expression by L1000 assay

Increased expression (22):
PHKG2, LOC122526780, DYNLT3, CYCS, PPP1R13B, IDE, MAP7, KDM5A, CSK, NOTCH1, LPAR2, PLS1, LCN2, CYB561, C2CD2, GPER1, ATP11B, INPP4B, E2F2, NOP53, NOSIP, PDLIM1

Decreased expression (22):
- TARBP1 (tRNA guanosine 2 -O-methyltransferase TARBP1)
- CCNB2 (cyclin B2)
- ZNF586 (zinc finger protein 586)
- GADD45A (growth arrest and DNA damage inducible alpha)
- HACD3 (3-hydroxyacyl-CoA dehydratase 3)
- HERPUD1 (homocysteine inducible ER protein with ubiquitin like domain 1)
- SLC7A5 (solute carrier family 7 member 5)
- PLK1 (polo like kinase 1)
- TLR4 (toll like receptor 4)
- PRPF4 (pre-mRNA splicing tri-snRNP complex factor PRPF4)
- RFC2 (replication factor C subunit 2)
- NR2F6 (nuclear receptor subfamily 2 group F member 6)
- DERA (deoxyribose-phosphate aldolase)
- PCCB (propionyl-CoA carboxylase subunit beta)
- FAIM (Fas apoptotic inhibitory molecule)
- IARS2 (isoleucyl-tRNA synthetase 2, mitochondrial)
- IDH1 (isocitrate dehydrogenase (NADP(+)) 1)
- ITGB1BP1 (integrin subunit beta 1 binding protein 1)
- DUSP6 (dual specificity phosphatase 6)
- OXA1L (OXA1L mitochondrial inner membrane insertase)
- CASP7 (caspase 7)
- LOC124907782 (dual specificity protein phosphatase 22)
